SYNGR3
Homo sapiens, CM4AI KOLF21J CRISPRi Gene Perturbation Atlas, Harmonizome

Up-regulated genes (263):
ABCE1, ABHD1, ACKR5, ACSS1, ADAT1, ADRB2, AGA, AIFM3, AKAP3, ALDOB, ALOX15B, AOC3, ARFGEF2, ARMH1, ARSL, BANF1, BCO2, BPIFC, BSCL2, BST2, BTC, BTNL9, C10orf67, C11orf87, C1orf105,
C1QL3, C6orf118, CALHM2, CAPN9, CASKIN2, CATIP, CBFA2T2, CBX8, CCDC154, CD226, CD68, CDKL1, CDNF, CDPF1, CELA2A, CES1, CFHR1, CHD2, CHN2, CHRNG, CIAO3, CIMAP3, CIMIP2A, CITED1, CLCNKB,
CLIC3, CNIH3, CNR2, COG7, CORO6, CPB2, CRLF2, CST1, CYBB, CYP3A43, DAPL1, DCAF12L1, DCDC2B, DORIP1, EBF4, ELK3, ELMO2, EMILIN1, ENKUR, EPHA10, ERF, EVPLL, EXD1, EXTL1, FABP12,
FAM186A, FAM229A, FBLIM1, FER1L6, FETUB, FGF10, FGF17, FLI1, FNBP1L, FOSB, FTSJ3, FZD1, GABRA4, GALNT15, GALNTL5, GARIN5B, GBA3, GFI1B, GFRA3, GGACT, GGN, GJB3, GJC2, GLRA1, GLRA3,
GOLGA6A, GOLGA6L9, GOT1L1, GPAT2, GPR162, GPX2, GRIN1, GRM6, GTSF1, GYPC, HCRT, HRH3, HTR3E, ICAM4, IDH1, IDH3B, IFITM10, IGFL2, IL23R, ILKAP, INTS2, ISL2, ITGAM, JUND, KCNH3,
KIF15, KLRK1, KRTAP12-1, LAMP5, LGALS14, LGI4, LGSN, LOC124904542, LPAR5, LPGAT1, LTF, LY6E, LY6H, LY6L, MACC1, MAK16, MAP6, MARCOL, MEPE, MGAT4D, MS4A4E, MUSK, MYO16, NKAIN4, NKD2,
NMBR, NPFFR1, NPR3, NRN1, NTRK2, NUDT21, OAT, OC90, OCSTAMP, OR10A6, OR2A25, OR56A4, OR6J1, PAK5, PAQR9, PCDHA11, PCDHA3, PCDHB11, PCDHB4, PCDHGA7, PDYN, PENK, PFN4, PGA5, PGAP1,
PHF24, PHPT1, PHTF2, PIK3CB, PLA2G5, PLEKHB1, PLGLB2, PROKR1, PRPF18, PRSS36, PTCH1, PTPRH, RAB5A, RALB, RANBP6, RASAL2, RASGRP4, RASSF6, RELN, RFX6, RHBG, RIIAD1, RLIG1, RNF208, ROM1,
RPL22, RRH, SACK1A, SBSPON, SCGB1A1, SCGB2B2, SERPINA11, SERPINA5, SHE, SKOR1, SLC46A3, SLC6A2, SLC6A4, SLC7A14, SPDYE9, SPEF1, SPINK9, SPINT3, SPNS3, SSBP3, SUSD2, SYT3, SYT5, TAF7L, TAF9B,
TAS2R31, TAS2R46, TCN1, TCN2, TENT5B, TENT5D, TIGD3, TMEM121, TMEM179, TMEM190, TMEM236, TMEM31, TMEM35B, TMEM86A, TMPRSS7, TNNI1, TPRN, TRDMT1, TRIM10, TRIM60, TRPC7, TSKS, TSPAN16, TTBK1, TUBA3D,
TXNDC16, TYR, UNG, UQCRFS1, VCX2, VDAC2, WDR83, WDR93, XRRA1, YIPF6, ZNF146, ZNF25, ZNF839
